Organism: Homo sapiens
Source: Enrichr library LINCS L1000 Chem Pert Consensus Sigs
Set type: genes differentially expressed after treatment with a drug or compound
Resource: https://maayanlab.cloud/sigcom-lincs/#/Download

Up-regulated or higher (245):
ACSL5 ADA2 ADAM28 ADD3 ADGRF5 AGR2 AKR1C1 AKR1C2 AKR1C3 ALDH1A1 AMIGO2 AMZ2 ANKMY2 ANXA10 ANXA4 ARL3 ASNS ATG3 ATRAID BAD BANK1 BEX1 BUD23 CASK CASP10
CD200 CD38 CD93 CD96 CDC42EP4 CDH1 CDK6 CDKN2C CETN2 CFI CLU COPS4 COPS7A COXFA4L2 CPA3 CTNND1 CTSH CXCL11 CXCL13 DACH1 DCTN3 DDAH1 DDX47 DKK1 DMD
DNAJA3 DNAJC12 EAF2 EED EFHC1 EGR1 ELF5 ELOVL5 EMCN ENOPH1 ENTPD1 EPCAM ERLIN2 FABP6 FBXO21 FGFR1 FKBP1B FRZB FXYD3 GABRP GALC GALNT3 GCH1 GEMIN6 GIMAP6
GPD1L GPM6A GPM6B GPR18 GPX2 GRAMD1C GULP1 HEBP1 HEPH HEY1 HEY2 HHEX HLA-DOB HMGN3 HOXB6 HPGD HS3ST1 HSPG2 ID1 IDH1 IDO1 IFI44L IFT57 IGFBP2 ISLR
JAG1 JCHAIN KIN KIT KRT13 KRT5 LAMA5 LBH LDLRAD4 LGALS2 LGALS3BP LMBRD1 LMO2 LONP2 LPAR6 LY75 MAGEF1 MALT1 MANSC1 MAP2K6 MAP3K8 MARCKSL1 METTL8 MGP MGST2
MID1 MMP11 MMP7 MSH2 MSMB MTUS1 MX2 MYL6B NBEA NDUFV2 NEDD9 NFASC NFE2L3 NIPSNAP2 NR2F6 NSL1 NUPR1 NVL P2RY14 PBX1 PCMTD2 PCNA PDGFD PEG10 PEX2
PFKM PGF PIKFYVE PIR PLAAT3 PLAAT4 PLAC8 PLIN2 PLPP1 PLS3 PLXNB2 PNMA2 POLG2 PPFIBP2 PPT1 PRKRA PROCR PROM1 PSCA PSMG2 PTH2R PTP4A2 PWP1 PYCARD RAB40B
RBBP7 RCAN2 RCN2 REV3L RGS16 RIPOR2 RNASET2 RTN1 RTP4 RUBCNL RUVBL1 S100P SALL2 SCAF4 SCPEP1 SEC14L1 SERPINA1 SERPINB9 SFRP4 SLC35A5 SLC5A6 SMYD2 SOHLH2 SORBS2 SORL1
SPAG16 SPIB SPINT2 ST8SIA1 STAP1 STUB1 SYT11 TACSTD2 TBC1D8 TIMP2 TLR1 TM7SF3 TMEM14A TMT1A TNFSF10 TNFSF4 TRIB2 TRIM14 TRIM16 TRMT61B TSPAN7 TXNDC9 TXNL1 UBE2A UBR7
USP6NL VAMP7 VAMP8 VEGFA WDR26 WEE1 WIF1 YIPF6 ZBTB18 ZDHHC6 ZMYND8 ZNF211 ZNF304 ZNF32 ZNF532 ZNF544 ZNF551 ZNF586 ZNF83 ZSCAN18

Down-regulated or lower (248):
IL32, COL1A2, IL1B, NDEL1, DHCR7, IFITM2, RNF130, SELPLG, SHTN1, KLF6, GPX3, ABCC4, SIGIRR, SLC1A1, PCCA, CA2, F3, RAB27A, IGFBP6, VCL, BSG, ITGA5, SCD, EPHA4, PAK1,
DAB2, SLC39A14, TMEM259, RAC2, SERPINB4, SCGB2A1, C1R, EMP3, NUDT11, STC2, NNT, AOX1, F2R, CTTN, TNNT1, HNRNPL, OXR1, PI3, STK3, SLC35E1, SH3BGRL, ACAT2, STXBP2, CCL5, CHI3L1,
ANGPT1, NKX3-1, DHCR24, SC5D, GFPT2, NPC1, MMP3, PIP4K2A, KDM5D, GLG1, EML3, CPM, MAPK1, MLPH, LDLR, ZW10, PLAU, LST1, TYRP1, THBS1, ATP2A3, MSN, LSS, LRP12, PIEZO1,
ATP2B4, CXCL1, ATP1B3, LARGE1, FADS3, MRPS30, SGPP1, SERPINB3, HSD11B1, ZC3H12A, FPGS, TRPM4, PIP4K2C, CD209, CD52, SNAI2, GPX4, CPSF1, PAQR6, NDUFS7, HIGD2A, S100A6, SOD2, NINJ2, PDGFRA,
ACTN1, RBM38, CPS1, MGLL, PARP8, CEBPA, ITGAV, GFRA1, PC, PLEKHJ1, FADS1, PPP1R1A, SPRR1A, GATAD2A, GAB2, DERL1, MFHAS1, SLC38A2, FOXN3, KDELR3, FGF13, COL1A1, ELL2, WASHC4, MFNG,
COL5A1, TNFAIP3, HMG20B, VAPB, PIP4K2B, KRT14, SERPINB7, HMGCS1, SSR3, STC1, ETS2, SPINK2, SGMS1, AUTS2, PPIF, PKP3, GLUL, RPL36, SUV39H1, UQCRB, SLC27A6, RHOF, TMEM45A, EIF1AY, KLF2,
ISOC1, DUSP7, PSMD2, TATDN2, CDSN, GGH, RBP4, CRK, R3HDM4, ATAD2, MMP9, DHRS2, TYROBP, RDX, LGALS1, SATB2, EPHB2, RPS17, CXCL12, MICB, IFI16, LEFTY1, SGK1, IFITM1, MYO1D,
SDCBP, SCGB2A2, UAP1, SPRR1B, TPBG, CCL4, CCN5, SYNGR3, EPB41L2, FN1, SBNO2, TNFRSF11B, IFITM3, KLK11, ALG8, GMFG, SEC62, HSPA8, NR3C1, CDC34, DDX3Y, ABHD5, CDC25B, CD84, DPP4,
HOXD1, PCDH9, RHOBTB3, COL6A2, CALU, MICAL2, NDRG1, AREG, CXCL8, COL6A1, ITM2A, G3BP1, KIAA0753, PIP, ZYX, STT3A, PLA2G2A, ATP5F1D, LCN2, PUF60, DSE, SERPINF1, TBC1D9B, PLOD2, LMNB2,
ARG1, HACD3, GABRE, MRPS16, MFSD12, XK, TNC, CGA, RPS4Y1, WASHC5, PCK1, VPS28, HP, PLIN1, OSMR, PLAUR, TPSAB1, G0S2, TFAP2C, MAPT, PAPSS2, STARD13, MAP7

Gene list: Ceftazidime
